# CPC001 PC3 6H-rs 17053 hydrochloride-10.0

Organism: Homo sapiens
Source: Enrichr library LINCS L1000 Chem Pert
Set type: genes differentially expressed after treatment with a drug or compound
Resource: https://clue.io/

Up-regulated or higher (45):
ADH5, AGO2, AMDHD2, APOE, APRT, ARHGAP28, ATP6V0C, ATXN10, C5, CA12, CBLL1, CCHCR1, CCL25, CCR9, CCT8, CDKN1B, CIB2, COL1A1, CRTC3, DDX31, DDX52, DRD2, DSG2, EDA, EMC7,
ENTREP3, FOXC2, GRIK1, HFE, HIC2, HUS1, IGHM, IL22RA1, KCNK5, MAIP1, NAXD, NOLC1, NOS3, NOTCH1, PHKB, PLK1, PTK2B, SLC27A3, SMC1A, VAV3

Down-regulated or lower (11):
ACOT7, ATP2B1, CACNA1I, CASKIN2, ERAP1, FGA, GATA3, INPP1, NCK2, NRCAM, STAT5B
